CAMK2G knockdown 96h A375
Homo sapiens, Enrichr library L1000 Kinase and GPCR Perturbations

Set type: genes differentially expressed after knockdown, knockout, mutation or overexpression of the named gene
Resource: https://clue.io/

Up-regulated or higher (300):
ACTN3, ADAMTS12, ADAMTS6, ADRA1A, AFDN, AHNAK2, ANXA10, APC2, ATP8B3, AVPR1A, AVPR2, B3GALT1, BAG5, BMPR2, BNC1, BPY2, BTNL2, BTRC, C5AR2, C8B, CA7, CACNA1I, CALB2, CAMTA2, CARF,
CCDC177, CCDC9, CCKAR, CCL1, CCR9, CDH20, CDK8, CDON, CHRNG, CLEC16A, CNOT4, COL19A1, COQ8B, CPN2, CPNE6, CREB3L1, CRISP1, CRLF2, CRYBA4, CRYBB1, CRYBB2, CSRNP2, CTAGE11P, CYP2C8, CYP2C9,
CYP4A22, DAPP1, DCAF4, DIAPH2-AS1, DKFZP434A062, DKFZP434C153, DLGAP1, DLGAP2, DNAJB6, DOK5, DOP1A, DYRK1B, EEF2, EGR4, EIF3A, EML1, EN1, ENTPD7, ENTREP2, EOGT, EPOR, ERICH1, FAM110D, FAM13C, FAM204A,
FLJ11710, FLT1, FN3K, FOXD3, FOXK2, FOXO4, FSHR, FUT5, FZR1, GFM1, GGA1, GHRH, GJB3, GNB3, GON4L, GPATCH2L, GPATCH4, GPR137, GRIN1, GRIN2B, GRIN2C, GTPBP10, GUCY2F, H2AC15, H2AC4,
H2AP, HAND2, HAO1, HEBP1, HECW1, HERC4, HES2, HLA-DOA, HNF1B, HNRNPM, HR44, HRH3, HRH4, HTR6, HTR7, ICOSLG, IDH2, IGSF9B, IL18BP, IL1B, IL9R, INE1, INHBC, INTS3, IRAG2,
ITIH1, ITIH4, ITSN2, KBTBD4, KCNG2, KCNJ13, KCNJ16, KIAA0509, KIAA1549L, KIAA1654, KIF17, KIR3DL3, KLF12, KLF17P1, KLK14, KLKB1, KMT2D, LATS1, LCOR, LHCGR, LMAN1L, LNPEP, LOC100093698, LOC100130354, LOC220077,
LOC399904, LOC647070, LOC92249, LRIG2, LRRC19, LZTS1, MAP3K9, MAPK4, MAPRE3, MAST2, MC5R, MCHR1, MEF2A, METTL8, MIR600HG, MMP27, MMP28, MORC3, MPPED1, MSH4, MSI1, MT4, MTHFSD, MTRF1, MYH11,
MYLK3, NAG18, NALF2, NCLN, NCR2, NFKBIE, NOVA2, NPVF, NSUN7, OPRL1, OR10H2, OR11A1, OR1A2, OR1F2P, OR7C1, OR7E24, P2RX3, PAX4, PAX7, PCDHGB6, PCDHGC3, PCGF3, PDE12, PDE4C, PDE6B,
PDYN, PEX11B, PEX19, PFKFB1, PHLDA1, PHLDB1, PI4K2A, PLA2R1, PMFBP1, POFUT2, POLL, POM121L2, PPIAL4A, PPP4R4, PRG3, PRKCE, PRKG2, PRPF40A, PRPH2, PSORS1C1, PTAFR, PWAR5, QSOX1, RAB40A, RAB40C,
RABGGTB, RAD21L1, RADX, RAI14, RANBP17, RBP3, RGS12, RGS19, RNASE1, RNF17, RNF40, ROBO1, RPA4, RPUSD2, RRH, RS1, RUSC2, SCN11A, SDS, SEC63, SEMA3A, SIKE1, SIX5, SLC19A4P, SLC1A6,
SLC49A3, SLC7A4, SLITRK5, SNRK, SPATA31F2P, SPIN2A, SPTBN5, SRD5A2, SSTR4, ST3GAL1, SYT12, TBR1, TBX1, TBX5, TBXA2R, TCF20, TF, TGFBR1, THPO, TOGARAM1, TONSL, TRHR, TRIM17, TRIM3, TRMT9B,
TRPC7, TRPM6, UCP3, URB1, USP22, USP49, UTS2, VANGL1, VPS53, WRNIP1, XIAP, ZBTB22, ZC2HC1C, ZNF132, ZNF221, ZNF280A, ZNF43, ZNF471, ZNF589, ZNF623, ZNF747, ZNF79, ZNF81, ZNF816, ZNF93

Down-regulated or lower (300):
SRSF3, GMPPA, ZNF212, DPAGT1, RRP8, KLC1, HOXA10, SRRM1, ACSL5, UQCR10, THADA, ARIH2, WDR83OS, H2BC13, GGCX, COA1, GOLGA2, LOC100131532, IQSEC1, SRR, ACTMAP, SKIC8, UBA7, ARPP19, CMTM6,
NBR1, DNM1, NDUFA9, SEMA4A, CAMTA1, RUFY3, UBOX5, ANKRD49, SEC61A2, PIGO, GNPDA1, CT55, INTS8, TIMM9, SERPINH1, SLBP, MYDGF, CYB561D2, HNRNPR, RPN1, VWA8, NME8, NFATC3, PBX1, SLC5A2,
UBAP1, MPP3, NTRK3, PDHX, KSR1, KCNQ1, SLC33A1, POLR2L, TMEM127, DSG2, SYNGR3, STX10, NXT1, SAR1A, ENOSF1, TRAFD1, PDPR, INPP4B, RAF1, VCP, APEX1, DCAF11, TP63, DYNC1LI1, PCIF1,
HERC3, TKT, CGREF1, GZMB, FOXN2, RAB6A, RPA2, LRRN3, UQCRQ, FBXO5, RPS6KA4, GIT1, OR1A1, TWF2, MMP25, NFKBIB, SRSF7, SSBP1, WDR12, RPL30, TNPO2, MXD3, ANAPC13, SNAPC5, POLDIP3,
COASY, BAZ2A, AARSD1, SNRPG, CYCS, OTUD3, RAB3A, CCND3, SLC2A8, SHOX2, SNAP91, SETD2, ZNF410, MAP3K19, SEC31B, CAMKMT, N4BP2L1, PAIP2B, ANXA7, KHDRBS1, YME1L1, SLC2A1, KAT8, SERPINB6, SLC13A4,
CUL2, HCFC1, WDCP, KAT5, KRT17, PRPH, NUDT6, ALG3, LYRM9, VAPB, B3GNT1, CEP76, MYO19, COPS6, LGALS1, RPS24, RABL3, PIGN, PTGDS, PITPNA, SLC35F6, C2CD5, CAVIN2, PIGA, P4HA2,
KMT5A, RSAD1, SLC4A8, TMEM97, PKN2, CACNA1B, WSCD2, RCC1L, TMEM109, TMEM186, TUFM, AGO1, NUDT18, TMEM80, OXT, NAGK, ANXA2, OR5I1, LPO, TSR1, CLASRP, BNIP1, CARHSP1, PIN1, KNTC1,
CNOT1, RIC8B, KCNK7, SRSF1, LSM12, ZBTB40, IL22, PEF1, SULT4A1, TAOK2, SLC35F5, REEP5, PIGC, IQCB1, DDX23, STAT5B, PIK3CB, LMTK2, PPP1R2, ASPSCR1, THOC2, PAK4, TSNAX, ACTR1B, MRPL17,
DMTN, XPA, EDDM3A, OR12D2, PSME3, DHX15, HARS1, PSMD14, COPS8, LOC644450, AKAP8, IFIT5, TRIM66, GJB1, MRPL16, PDGFRB, TXNRD3, UBE2L3, IDE, CFL1, CDC27, RAD54L, FKBP2, CTPS2, COPB2,
GREB1, TMCO1, RPS15A, ABHD14A, SCARB1, DCLRE1A, GLE1, CCDC86, PPT2, COG4, GTF2H5, SSNA1, STOML1, COL4A1, PSMD8, AUNIP, TYW1, MFAP3, ATP6V0D1, DYNC1I2, EPB41L2, TNFSF8, ECHDC1, CZIB, USP7,
WDR37, MOSPD3, H2AX, HSPA8, NIPA2, RPL36AL, MTMR4, OIP5, UBE2NL, C19orf53, IL19, CORO1C, CDC42EP4, CXCL8, DOLK, ORMDL2, BCAS3, KIF22, MKRN2, SSR1, ZNHIT1, CBR1, SRSF2, LSM2, PPP6R1,
GORASP1, MAK16, PEX3, GRAP2, TUBA1B, SPX, MSL2, NDRG3, NAGA, POLQ, BIN3-IT1, RPS6KA1, KIAA0586, DRG1, SLC5A6, DAG1, FAM66D, CNP, CNGB3, LOC81691, GRAMD2B, ING1, ACADS, SCAMP2, TMUB2
